Organism: Homo sapiens
Source: Harmonizome dataset CMAP Signatures of Differentially Expressed Genes for Small Molecules
Set type: small molecule perturbation
Association: gene-small molecule associations by differential expression of gene following small molecule perturbation
Measurement: gene expression by microarray

Increased expression (99):
- TMC5 (transmembrane channel like 5)
- KMT5A (lysine methyltransferase 5A)
- PPP3R1 (protein phosphatase 3 regulatory subunit B, alpha)
- RAB11FIP5 (RAB11 family interacting protein 5)
- LONP2 (lon peptidase 2, peroxisomal)
- PRPF18 (pre-mRNA processing factor 18)
- KCNH2 (potassium voltage-gated channel subfamily H member 2)
- LDLR (low density lipoprotein receptor)
- TNFAIP1 (TNF alpha induced protein 1)
- TESC (tescalcin)
- GPR137 (G protein-coupled receptor 137)
- GDPD5 (glycerophosphodiester phosphodiesterase domain containing 5)
- ST7 (suppression of tumorigenicity 7)
- GNG7 (G protein subunit gamma 7)
- SLIT2 (slit guidance ligand 2)
- PSD4 (pleckstrin and Sec7 domain containing 4)
- CALCR (calcitonin receptor)
- PSG11 (pregnancy specific beta-1-glycoprotein 11)
- KATNB1 (katanin regulatory subunit B1)
- GIT1 (GIT ArfGAP 1)
- CST6 (cystatin E/M)
- ANTXR1 (ANTXR cell adhesion molecule 1)
- PAOX (polyamine oxidase)
- CXCR4 (C-X-C motif chemokine receptor 4)
- TAF1 (TATA-box binding protein associated factor 1)
- SOS2 (SOS Ras/Rho guanine nucleotide exchange factor 2)
- FAM120C (family with sequence similarity 120 member C)
- CKMT2 (creatine kinase, mitochondrial 2)
- ATP10A (ATPase phospholipid transporting 10A (putative))
- NCOA1 (nuclear receptor coactivator 1)
- PRRG2 (proline rich and Gla domain 2)
- RRAGD (Ras related GTP binding D)
- ZNF16 (zinc finger protein 16)
- PRSS16 (serine protease 16)
- EPOR (erythropoietin receptor)
- SLC25A21 (solute carrier family 25 member 21)
- CDKN2A (cyclin dependent kinase inhibitor 2A)
- SLC30A3 (solute carrier family 30 member 3)
- SPTAN1 (spectrin alpha, non-erythrocytic 1)
- MALT1 (MALT1 paracaspase)
- CHRM3 (cholinergic receptor muscarinic 3)
- PPIL2 (peptidylprolyl isomerase like 2)
- UBTD1 (ubiquitin domain containing 1)
- ST3GAL2 (ST3 beta-galactoside alpha-2,3-sialyltransferase 2)
- RRBP1 (ribosome binding protein 1)
- SEMA3B (semaphorin 3B)
- HBB (hemoglobin subunit beta)
- ZNF79 (zinc finger protein 79)
- RAD52 (RAD52 DNA repair protein)
- PRKD3 (protein kinase D3)
- SBF1 (SET binding factor 1)
- COQ6 (coenzyme Q6, monooxygenase)
- NFIB (nuclear factor I B)
- WIZ (WIZ zinc finger)
- PCDHB3 (protocadherin beta 3)
- ENPP4 (ectonucleotide pyrophosphatase/phosphodiesterase 4)
- UNC5B (unc-5 netrin receptor B)
- APOM (apolipoprotein M)
- ASPHD1 (aspartate beta-hydroxylase domain containing 1)
- FOLR1 (folate receptor alpha)
- PSG4 (pregnancy specific beta-1-glycoprotein 4)
- MRM1 (mitochondrial rRNA methyltransferase 1)
- CTNS (cystinosin, lysosomal cystine transporter)
- PIP4K2B (phosphatidylinositol-5-phosphate 4-kinase type 2 beta)
- SLC25A37 (solute carrier family 25 member 37)
- GPM6A (glycoprotein M6A)
- MAPK8IP3 (mitogen-activated protein kinase 8 interacting protein 3)
- ZNF45 (zinc finger protein 45)
- AIM2 (absent in melanoma 2)
- FZD7 (frizzled class receptor 7)
- EXOSC1 (exosome component 1)
- KLF3 (KLF transcription factor 3)
- GLS2 (glutaminase 2)
- FAM53B (family with sequence similarity 53 member B)
- MAP3K5 (mitogen-activated protein kinase kinase kinase 5)
- NPTX1 (neuronal pentraxin 1)
- PKNOX1 (PBX/knotted 1 homeobox 1)
- XK (X-linked Kx blood group antigen, Kell and VPS13A binding protein)
- SRC (SRC proto-oncogene, non-receptor tyrosine kinase)
- ELSPBP1 (epididymal sperm binding protein 1)
- TMEM63A (transmembrane protein 63A)
- FZR1 (fizzy and cell division cycle 20 related 1)
- KREMEN2 (kringle containing transmembrane protein 2)
- PHF20 (PHD finger protein 20)
- TRAPPC14 (trafficking protein particle complex subunit 14)
- S100A13 (S100 calcium binding protein A13)
- TTC38 (tetratricopeptide repeat domain 38)
- PML (PML nuclear body scaffold)
- PTP4A3 (protein tyrosine phosphatase 4A3)
- AFAP1 (actin filament associated protein 1)
- ZKSCAN3 (zinc finger with KRAB and SCAN domains 3)
- IFI35 (interferon induced protein 35)
- CD82 (CD82 molecule)
- SCUBE3 (signal peptide, CUB domain and EGF like domain containing 3)
- TPM1 (tropomyosin 1)
- NPFFR1 (neuropeptide FF receptor 1)
- TACC1 (transforming acidic coiled-coil containing protein 1)
- GFER (growth factor, augmenter of liver regeneration)
- HOXC10 (homeobox C10)

Decreased expression (99):
STARD5, ARHGEF5, CLUHP3, LRIG1, BCOR, CEBPA, UBQLN4, CPPED1, BCL9, GTF3C5, ZNF254, H3C2, NCS1, SUZ12P1, LRRC37A2, ARID3A, RNF31, SCMH1, PRELID3A, SLC4A8, FMO4, NOCT, IRF2, LMBR1L, CPAP,
USP36, SLC68A1, PLEKHM2, ABCA11P, SLC20A2, LAMA5, SHPK, H2BC4, PHLPP1, CYP27B1, CHML, C10orf95, TCTN2, SLC8B1, THBS3, DTX4, RNF126P1, CEP131, CDK5RAP2, VAX2, ANKRD13C-DT, SP1, H2BC11, RUFY2, LIG4,
RTL10, COQ3, MITF, NRGN, CAPRIN2, KLF2, WDR91, CBR4, OR7E156P, BCORL1, GAN, PIK3R2, ARHGEF26, TINF2, PIM2, SEMA4D, GPX2, RPL13P5, SCN1B, NDE1, LYRM9, JMJD4, YEATS2, WDR62, C5,
MYH9, USP5, APBB3, SHARPIN, BAK1, CAMKMT, CEMIP2, MYO1E, EPHA2, FLCN, BAGE, SARS2, MFSD11, NDST2, TLN1, GABPA, PLEKHA6, USP18, HCFC2, MRNIP, CCDC85C, IFT81, C14orf132, MECR

Gene set: haloperidol-7003
